Organism: Homo sapiens
Source: Enrichr library LINCS L1000 Chem Pert
Set type: genes differentially expressed after treatment with a drug or compound
Resource: https://clue.io/

Up-regulated or higher (74):
ACSF2 ACTG1 ADAM10 ADH5 AK2 APBA1 APEH ARHGAP33 ASMT ASS1 ATP11A ATP2A3 ATP2B1 ATP2C1 ATP8A2 ATP9A ATRX BCL10 BEND5 BFAR BICC1 C2CD5 CACYBP CALM1 CASP10
CCL18 CD3E CD4 CDHR1 CENPS CHCHD7 CHRD CHRNG CLN5 CRIM1 DENR DKK3 DNAH17 DNAJC4 DRD2 DYNC2LI1 EPS8 ERLIN1 ETS2 FAM149B1 GABRA4 GAR1 GATA3 GM2A HDGFL3
HEATR1 HSD17B11 IDE ITGA4 ITGB3 KIF1C LAMB4 MFNG MOG MTMR1 NPBWR2 NR2F6 PMP22 PMPCA PNLIPRP2 RARB SNAP25 SNCA SNHG20 SSBP2 ST3GAL6 TBKBP1 UTP25 ZNF862

Down-regulated or lower (62):
- DYRK2 (dual specificity tyrosine phosphorylation regulated kinase 2)
- BSPRY (B-box and SPRY domain containing)
- COPS7B (COP9 signalosome subunit 7B)
- HSPH1 (heat shock protein family H (Hsp110) member 1)
- RPA1 (replication protein A1)
- PTPN21 (protein tyrosine phosphatase non-receptor type 21)
- SMYD3 (SET and MYND domain containing 3)
- TOMM70 (translocase of outer mitochondrial membrane 70)
- NREP (neuronal regeneration related protein)
- CCHCR1 (coiled-coil alpha-helical rod protein 1)
- NABP1 (nucleic acid binding protein 1)
- ARSD (arylsulfatase D)
- RREB1 (ras responsive element binding protein 1)
- ARHGAP35 (Rho GTPase activating protein 35)
- NPEPL1 (aminopeptidase like 1)
- KCNK15 (potassium two pore domain channel subfamily K member 15)
- PKLR (pyruvate kinase L/R)
- MELK (maternal embryonic leucine zipper kinase)
- CPNE6 (copine 6)
- REEP4 (receptor accessory protein 4)
- ECEL1 (endothelin converting enzyme like 1)
- CORO1A (coronin 1A)
- CCL5 (C-C motif chemokine ligand 5)
- JPT2 (Jupiter microtubule associated homolog 2)
- IFIT2 (interferon induced protein with tetratricopeptide repeats 2)
- ARID3B (AT-rich interaction domain 3B)
- NRP2 (neuropilin 2)
- BLMH (bleomycin hydrolase)
- CDK10 (cyclin dependent kinase 10)
- EGFL6 (EGF like domain multiple 6)
- MTERF3 (mitochondrial transcription termination factor 3)
- DDX28 (DEAD-box helicase 28)
- TEX264 (testis expressed 264, ER-phagy receptor)
- TM4SF1 (transmembrane 4 L six family member 1)
- KCND3 (potassium voltage-gated channel subfamily D member 3)
- COL11A2 (collagen type XI alpha 2 chain)
- KAZALD1 (Kazal type serine peptidase inhibitor domain 1)
- KNL1 (kinetochore scaffold 1)
- EML3 (EMAP like 3)
- SOX11 (SRY-box transcription factor 11)
- APOOL (apolipoprotein O like)
- ARHGAP33 (Rho GTPase activating protein 33)
- ULK2 (unc-51 like autophagy activating kinase 2)
- PPP1R7 (protein phosphatase 1 regulatory subunit 7)
- ARID1A (AT-rich interaction domain 1A)
- EN1 (engrailed homeobox 1)
- MPP3 (MAGUK p55 scaffold protein 3)
- SPINK2 (serine peptidase inhibitor Kazal type 2)
- FGFR2 (fibroblast growth factor receptor 2)
- CPOX (coproporphyrinogen oxidase)
- MYOZ2 (myozenin 2)
- IGFBP1 (insulin like growth factor binding protein 1)
- NRG1 (neuregulin 1)
- SLC27A3 (solute carrier family 27 member 3)
- WDTC1 (WD and tetratricopeptide repeats 1)
- RPL18 (ribosomal protein L18)
- IFT74 (intraflagellar transport 74)
- CTNNA1 (catenin alpha 1)
- KLHL21 (kelch like family member 21)
- NTRK2 (neurotrophic receptor tyrosine kinase 2)
- COPS8 (COP9 signalosome subunit 8)
- GFPT1 (glutamine--fructose-6-phosphate transaminase 1)

Gene set: CPC006 NCIH2073 6H-pf 750-80.0
